Organism: Homo sapiens
Source: Harmonizome dataset CM4AI KOLF21J CRISPRi Gene Perturbation Atlas
Set type: gene perturbation
Association: gene-gene perturbation associations by differential expression of gene A following perturbation of gene B
Measurement: gene expression by RNA-seq

Increased expression (209):
MSX1, SLC5A7, VTN, MAGEB16, SDR9C7, HEATR9, IL22RA1, SPINK4, NRAP, CXorf65, CARD16, ZACN, PTP4A1, CKM, VIT, TUBA3C, WDR38, CAPN14, FPR1, COX4I2, HLF, OR2AG1, WT1, GJB4, BSX,
CACNG1, C1orf141, OR1L6, CRX, TTLL8, PNOC, TPPP, SLC22A9, PTGFR, BRINP3, FETUB, LILRB4, MT1HL1, ADH1B, TAL2, TNIP3, TRIM73, GFI1, RFPL3, LOC102724877, TMCO2, GNG14, HTD2, FYB1, H2AC21,
H2BC1, AVPR1B, CLDN14, MYH8, SPRR2G, FMO2, RAB6D, TCIM, ZNF475, CPNE8-AS1, IRF2-DT, TEX13C, H2AC1, TMEM270, TMEM273, CLXN, CCDC198, IFIT1B, ASB9, ARMCX5-GPRASP2, OOSP1, CYB5A, ALKBH5, SPDYC, KCNT1,
RNF113B, SH3TC2, OVOL3, LRIT1, FGFBP2, GPR83, RPS27L, GATA1, GATA3, GATA6, SLC22A1, PROM1, SMCP, ASIC4, TMEM119, CYP3A4, CLEC18B, NPFFR1, HOXD3, TBC1D10C, SMIM23, CTAGE9, UBQLNL, CEBPE, OXGR1,
SLC13A2, PYHIN1, HS3ST6, SMIM22, CMTM5, PLEKHS1, SPATA3, ZNF679, ACSM1, APOC4, TRIM50, VWA3B, CXorf49C, PPP1R27, CCNA1, KLHDC1, ROS1, CSF1R, CD27, CA5A, DLX5, PDCD1LG2, TPPP2, SLC17A8, FOXS1,
PRDM9, C8orf89, SIAH3, ADARB2, STMND1, MMP13, ZNF534, SULT1C3, TMEM52B, IL10RA, OR6B1, ZC3H11B, PRAP1, NCOA1, ASCL5, SLC51B, ABCD2, TMEM156, OR14A2, NUTM2A, CACNG3, IL37, MMEL1, POTEC, PXT1,
PLA2G1B, LYZL4, MGAT1, CYP4B1, TBC1D25, AGAP3, EPHA6, ATP6V1H, CFDP1, TTC3, KCNT2, TOB2, CRACD, TLDC2, HJURP, NUP153, ABCC4, SHOC1, EPOP, TENM3, IDH3B, BMS1, SCARF2, NECAB2, EPB41L3,
GABRD, ARL4D, STK39, OGFOD1, HSF1, TOMM20L, RPL39L, SYT7, ZNF155, RAB1A, REPS2, SLC26A7, CPTP, KCNN1, ACSF3, RAD51C, PHF20, ADGRG5, ZIK1, GNA14, SEC11A, LRP5, ENO1, GOLGA4, POLN,
CAP2, PRPF40A, CENPE, NDUFS7, TEX264, PTK2, MPV17L, C8orf82, C6orf52

Decreased expression (85):
TMEM225B, HAS1, GLRA3, KYNU, BAALC, ATG4A, GYS2, PRDM1, NCF2, BIN2, SCN3B, TMEM63C, MYOM3, LRRC55, CRACDL, RAG2, VSIG1, PARVG, TMIE, LOC114841035, RAB9A, SPINK6, ADRB2, C8orf48, LMF2,
PCDHA13, EMILIN3, DCLK2, ETNPPL, CDH26, ITGA10, SPEF1, TPTE2, RILPL2, RBM25, MRAP, P4HB, TMC1, VPS54, RTL10, ECSCR, PDLIM2, NUP93, EIF3I, POLR2J2, NCKAP5L, CCDC183, KPNA7, ENG, CDH6,
ARIH2, RHOQ, KHDC1, HSPBP1, TTI2, CRYM, GPER1, PABIR1, GP1BA, RNASE1, ST8SIA4, PTPRJ, GSK3A, FGFR1, MICB, MBD6, FBXO7, IRGM, KLHL34, PDZRN4, HIKESHI, SS18L2, ERCC3, PCLO, AHNAK,
FAM234A, CUX2, PGLS, KBTBD2, CCDC32, SAT1, C19orf73, SUPT3H, BTN2A1, ARHGAP5

Gene list: BEND3
BEN domain containing 3.  (NCBI Entrez Gene Database, 57673)
